# Leber congenital amaurosis C0339527 mouse GSE3249 sample 213

Organism: Mus musculus
Source: Enrichr library Disease Perturbations from GEO
Set type: genes differentially expressed in disease samples or models against controls
Resource: http://www.ncbi.nlm.nih.gov/geo/

Up-regulated or higher (291):
Plin3, Rbpms, Pccb, S100a4, Tmem181c-ps, 6720475J19Rik, Grifin, Iqgap1, Fam13a, Prtg, Cltrn, Cox8b, Pllp, Gpatch11, C1ql1, 1110059G02Rik, A230065C20Rik, Acaa2, Sts, Ermap, AW556556, Slc7a10, Fgf2os, AI429214, Man1a,
Lsm11, Hyal1, Tshr, AU044157, Dennd2b, Cryga, Slc15a2, Sntb1, 2010004M13Rik, Oca2, Mrap2, Col4a4, Stum, Nudt6, Chchd2l2, Sult1c1, Lrp2, Crygd, Zfp575, Akap12, Igfbp2, Gnb1, Cfi, Hspb1, Fap,
Trub2, Mip, Plaat3, 5330439K02Rik, Gdpd3, Kcnj13, C030011L09Rik, Pnma8b, Kansl1l, Tmem26, Gm4983, Ctxnd1, Gprc5b, Gpr137c, Bpifa5, Gsta2, Clic6, Zbtb11os1, Hmgcs2, Plbd1, Krt1, Ccdc88b, Mlf1, A2m, Cox4i2,
Mtrex, Sh3gl3, B230354O11Rik, Glra3, Abhd14b, C030026M15Rik, Carhsp1, Rgr, Slc26a7, Sox30, Cfap126, Dusp6, Paip1, 9330159M07Rik, Gm13238, Crybb3, Twf1, Stra6, Zfp983, Lim2, Atp13a4, Timeless, Crygn, Pter, Tspan10,
Gpc3, Pcdhb3, Ermardl1, 5033430J17RIK, Tescl, Trappc11, Gja3, Bmp6, Postn, Card10, Flad1, Epha4, Efcab12, Smpdl3a, Calml4, Clec2l, Slc6a13, Tmem98, Sbspon, Ap1s3, AI835735, Pcdhb9, Sgk3, C77673, Qpct,
H2-T7, Pigz, Pltp, Triqk, Thg1l, Thbs1, Col11a1, Edn2, Crybb1, Pcdhb8, Tyr, Alyref2, Serpine2, Il18, Sostdc1, Thbs4, Apoc3, Psg16, Rnd3, Apela, Kcnj10, D830036C21Rik, Ssh3, Bmp4, Gm3916,
Rwdd4a, Cnksr1, Dynlt1a, Slc1a1, A930036K24Rik, Spg21, Stard13, Nat1, Lrrc2, Pon1, Agtr1a, Gm527, 4933407O12Rik, Tmem181a, Wipf3, Rasgrp3, Cfap54, Gfap, AI450353, Col8a2, Mtrr, 2900097C17RIK, Tmem41a, LOC624295, Gnb3,
Rrh, Csf1r, Antxr2, Gnmt, Lrrc23, Gstt3, Slc45a2, Fgf2, Zc3hav1l, 9430037G07Rik, Ptgds, Slc6a7, BC048546, Lsm12, BC026600, Cdh11, Cck, Lrat, Col4a3, Uhmk1, Krt8, Cd9, Atp23, B9d1, Npy4r,
S100b, Zfp704, Grk1, Cst6, 4930570G19Rik, Cdk5rap1, Nnat, Gsta4, Itgb8, Gsta1, Timp3, Rps27, Crygf, Slc6a2, Kdr, Otor, A430105J06Rik, Cdcp3, Smim45, Spock1, Abca1, Slc10a4-ps, Iqck, Parp16, BC026585,
Fah, 2810410P21Rik, Tirap, Gpr143, Mettl27, Lat, Iqcm, Cnmd, Slc18a2, Spcs3, Smg1, BC030870, Dynlrb2, A330076H08Rik, Renbp, Sec23ip, Gm9222, Folh1, Gulp1, Mest, Pmel, Pam, Col8a1, Krt18, Perp,
Aqp4, 5430411C19Rik, GM19512, Creg2, Alpk2, Prc1, Cutal, Tmem181b-ps, Slc5a7, Xlr4c, Cd44, AI194348, Setdb2, BB114814, Gsr, Btc, Rbp1, Uggt2, Met, Ap4m1, Akap6, Ca14, Igsf9, Nt5dc2, Bdh2,
Igsf11, Lad1, Slc6a20a, Col25a1, Gm5617, Gabra4, Cd24a, Grp, Cebpd, Rdh10, Myb, Mertk, Dpy19l3, Trhde, Bhlhe40, Wfdc2

Down-regulated or lower (308):
130004C03 1500015A07Rik 1600014C23Rik 1700028E10Rik 1700102P08Rik 2500002B13Rik 2610028D06Rik 2610507I01Rik 2700057C20Rik 2810043O03Rik 3010001F23Rik 3110005L21Rik 3110005L24Rik 4732496C06Rik 4833428L15Rik 4921509J17Rik 4930542D17Rik 4930579G24Rik 4933406J10Rik 5330423I11Rik 5330430B06Rik 5730419F03Rik 5730507C01Rik 5730552O08Rik 6330418B08Rik
6430500C12Rik 6430514K02Rik 8030445P17Rik 9330161A08RIK 9430027B09Rik 9630002A11Rik A230091C14Rik A330094K24Rik A730046G19Rik A930018M24Rik A930024E05Rik A930033H14Rik A930041D05Rik AA407107 AA408213 Abhd14a Adrb1 AI449595 AI605517 Als2 Amacr Ankle1 Ankrd29 Ankrd33 Ankrd33b
Apobec2 Aqp1 Arhgap31 Arhgdib Ark2n Arr3 Arrdc3 Atp1a2 Atpsckmt AU015105 AW011738 AY512938 B3galt6 B430007K19RIK B930012P20Rik B930025B16Rik BC026513 BC027072 BC037032 BC065403 Bcl2 BE949265 Bfsp2 C030014I23Rik C030034I22Rik
C1qtnf12 C230007H23Rik C430042M11Rik C80258 Cabyr Cacna1s Cacna2d3 Ccdc51 Cckbr Ccl21a Ccn4 Ccn6 Cep44 Cep83os Cfap96 Chac1 Cldn23 Cngb3 Col27a1 Copa Crh Crxos Cryaa Cryab Cryba1
Cryba2 Crybb2 Crygb Crygs Csrp3 Cthrc1 D10Ertd638e D15Ertd529e D5Buc30e Dctn6 Dhrsx Dleu7 Dnph1 Dubr Dusp4 Dusp5 Dzip1 Elovl2 Eps8l1 Erich6 Erp29 Esco1 Espn Etnppl F2r
Fabp7 Fam110a Fam168b Fam219b Fmn2 Fndc1 Fos Frmd6 Fscn2 FUT10 Fxyd6 G730007D18Rik Gatb Gbp3 Glb1l3 Gm11696 Gm11772 Gm14288 Gm14290 Gm2192 Gm3893 Gm4792 Gm5859 Gnat2 Gngt2
Gpat3 Gpr135 Gpr15lg Gpx3 Guca1b H2-T23 H2ax Heatr5a Hdc Hilpda Hk2 Hmgb2 Hspa1a Hspb3 Ifitm1 Igf1os Igf2bp2 Igtp Itpripl2 Kcnab2 Kcne2 Kcnj14 Khsrp Kif4 Kif5b
Klhl4 Klhl41 Klk1b9 Krabd5 Krtcap3 L3hypdh Lcn2 Lekr1 LOC100505027 LOC552873 Lpin1 Lrfn2 Lrrc49 Gckr Marchf6 Marchf8 Mboat2 Mcm2 Mef2c Mgarp Micu3 Minar2 Mir1931 Mns1 Ms4a15
Mthfd2 Mtmr7 Myo7a Ncmap Ndufs2 Nkx2-9 Nme1 Nr4a1 Nxpe4 Oas1a Odc1 Opn1mw Opn1sw Optn Otop3 Parp9 Pde6c Pde6h Pdia5 Penk Pik3r4 Pip4k2c Pkmyt1 Plcxd2 Plp1
Pnpla1 Polr2k Pou4f1 Ppara Ppargc1a Ppcdc Ppm1j Ppm1n Mbp Prl3d1 Prph2 Prss56 Pth2 Pttg1 Rabgef1 Rasl11a Rbm20 Rbp3 Rcn2 Rdm1 Rec8 Reep6 Rgs5 Rhobtb1 Rhoj
Rimbp3 Riok2 Rmst Rnaset2a Rnf41 Rpe65 Rpl31 Rps9 Rsl1 Samd11 Saraf Scn2b Sema4c Sema7a Sgpp2 Sh2d1a Slc16a3 Slc38a6 Slx1b Snap91 Snapc1 Sntg2 Sult1a1 Susd3 Synm
Tac2 Tcea3 Tgtp1 Tial1 Tln2 Tmem18 Tmlhe Tpo Trim17 Tulp4 Uap1 Ube4bos1 Usp33 Vax2os Vgf Wdr82 Wdr89 Wnt10a Xist Yipf4 Zc3h4 Zfp429 Zfp52 Zfp69 Zfp696
Zfp708 Zfp874a Zfp874b Zfp92 Zfp944 Zfp97 Zfp994 Sp2

Study: GSE3249
